# APBB1IP

Organism: Homo sapiens
Source: Harmonizome dataset LINCS L1000 CMAP CRISPR Knockout Consensus Signatures
Set type: gene perturbation
Association: gene-gene associations by differential expression of gene A following perturbation of gene B
Measurement: gene expression by L1000 assay

amyloid beta (A4) precursor protein-binding, family B, member 1 interacting protein.  (NCBI Entrez Gene Database, 54518)

Increased expression (248):
MAP7, APOD, TMEM158, MSMB, SLC6A8, QPCT, DEGS1, PPP3CA, PRAME, PACSIN2, CHKB, ADO, TBX3, MAP3K5, AGR2, KLK2, RUNX3, KIF5B, ACP3, SERPINI1, KLK3, PAEP, ECPAS, DNAJA3, WFDC1,
SNAP25, TMPRSS2, NID1, MBOAT7, SPATA20, CHGB, ADCY1, MICALL1, STAT5B, PLXNB2, TARP, COL15A1, IPO13, MAGEA3, TENT5A, IKZF1, SPOCK1, NKX3-1, SH3BGRL, BRD4, CXCL9, RAD23B, TGM2, JCHAIN, MARCHF8,
MYBL1, SMARCC2, MICAL2, CCL5, ENPP2, KIAA0930, NFKBIE, VCL, IGF2BP3, SLC6A15, MMP7, SYT1, ACADVL, COL7A1, SLC3A1, CTBP2, RNF167, PRKAR1A, CDK19, TPSAB1, PRUNE2, TM9SF3, SFTPB, CRYBG1, ZSWIM8,
ARNT2, FKBP11, RIPK4, RBPJ, ORC1, TUG1, TTC3, IVNS1ABP, HIRA, NELL2, EIF3B, NEAT1, MAZ, TAP1, PRKCZ, DGS2, P4HB, KLF5, SOX4, PIEZO1, TCTA, CST1, CTSA, EEF1A2, AKT1,
SIDT2, CDIPT, RRBP1, TAPBP, PNMA8A, FAM13A, CTPS1, LAMB1, HCRT, FASN, HLA-DQA1, OSBPL10, ERBB3, RPS6KA5, PUM1, SPRED2, E2F2, NBPF10, BSCL2, LY6E, RABEP2, PRF1, FAM50A, KLK11, PXN,
TCF4, CHST2, AKAP8L, DHX30, HEPH, EXOC7, FAM117A, NPTXR, NEFH, COL4A2, MACF1, WDTC1, CHD4, BTBD3, PI4KA, GNA11, KCNK3, APLP2, GANAB, SEZ6L2, CUL7, GNAL, NEFM, DNAJC12, SETD5,
PRKACB, MYO1D, VCP, ACSM3, ACO2, A2M, RNF128, MET, NCOR2, CADM1, SBF1, ZYX, SIRT3, OLFM4, NOTCH2, PKD1P1, WDR7, KANK2, PLA2G7, GUSB, FOLH1B, AGBL5, CXCL10, ZDHHC3, GRIA2,
CIZ1, MICAL3, EHMT2, OGDH, IRAK1, MOK, RNF144A, PNKP, KLHDC10, PCDH9, GATA2, BCL2L13, ACIN1, NKG7, SLC24A3, OAS3, LEF1, CCS, SMTN, RAP1GAP2, IGF2R, ARHGEF40, MCTP2, ENTREP3, GEM,
TXLNA, CFTR, RRS1, TLE4, IVD, ITGA3, TOX3, CLSTN1, IDO1, SNX1, TNK2, KCNN4, PLPP1, MYRF, SFRP1, COL4A6, TNFRSF17, SLC16A6, ETS2, GALNT11, DUSP7, EPB41L2, BCR, PEX6, MYH9,
OS9, ARID1A, MMP12, SF3B2, TNFRSF21, COCH, PLXNC1, ACTN4, SDHAP1, PLCB4, MARF1, CYFIP2, PNN, NFE2L3, ELAC2, AP2M1, APOL1, SRSF4, MORC2, XYLT1, ACP2, ZKSCAN1, SLC25A1

Decreased expression (250):
TXNDC9, S100A9, CXCL8, DOK5, FABP5, ARID4A, S100A8, EVI2A, RPA3, CHI3L1, ADI1, THBS1, ANXA1, EFEMP1, FABP4, S100P, CGRRF1, PITX3, CD52, MT1E, LCP1, LGALS13, CSTA, CD69, GCA,
TMEM126B, NAT1, LYZ, LY96, CCL20, AK4, MAD2L1, CNTN1, SSBP2, B3GNT2, SRPX2, SAMSN1, SNRPG, COX7B, GOLT1B, ACKR3, PLIN1, LTF, CLEC2B, VSIG4, LIPT1, GATM, SKP1, POLR2D, PDCD10,
ASNSD1, TPM4, CFI, DCK, SERPINB1, LXN, MRPL13, POLB, METTL18, ATP5MG, TIMM8B, FZD6, CXCL2, RSL24D1, ADIPOQ, SRGN, AKAP12, GSTO1, ORC4, ICAM2, DNAJB9, COMMD8, CRYAB, ATP5MJ, HSPB1,
EMP1, FAM107A, SLC4A4, ZDHHC6, MT1X, RPS27L, CYB5A, MT1F, ABLIM1, OLFML3, G0S2, COX5B, NDUFB3, GINS2, POLE2, HSPA14, IFITM2, TEK, CKS2, PUDP, ANXA3, FCGBP, ATF3, PSMA6, MRPL22,
BCL2A1, NRAS, LCN2, EBAG9, S100A7, MRPL48, DUSP11, SELENOT, S100A2, ZNF423, HBEGF, DARS1, PSMD10, LYRM1, MT1H, ANKRD49, CEL, ACOT9, TMEM267, SAR1B, C1orf174, LYVE1, PIK3C3, MAL, CD59,
MYL12B, GMFG, NMB, CNN3, ARMCX1, PLOD2, LSM1, ID3, BBOX1, STC2, SIVA1, NTAQ1, GCH1, PI3, TIMM22, RBM3, TMEM14B, CIAO2B, CXCL12, TEX30, VAMP8, RPL26L1, MUC5AC, CRYZ, ATP5F1C,
PCLAF, PTS, PSMB3, DNAJC15, ASS1, NQO1, LOX, PLSCR4, MT2A, PNO1, TYROBP, GPX3, TRPS1, IL6ST, CEMIP, MYL12A, SLIRP, MT1HL1, UGCG, NSL1, HMGB2, RPL36, VBP1, CLIC5, IFITM3,
COX7A2, MT1M, THAP1, ZNHIT3, BTF3P11, CAPZA2, HIKESHI, COMMD3, THBD, CDC42, APOC2, AP1S2, IFT52, POLR2G, AGT, LGMN, PFDN5, CD48, C1orf54, TIMM9, IMPA1, MCUB, HPRT1, TMEM47, PLEKHF2,
MGST3, TMEM14A, MRPL39, MAT2B, IFIT1, C1D, IL17RB, TPRKB, COMMD10, MFAP5, CDH3, HTR2B, RBM7, YIPF5, RGS4, LST1, CYB5R4, NXT1, GALNT6, DDIT3, TTC1, ARMCX2, ADH1B, SDHD, F3,
DAD1, MS4A4A, PKIA, LPAR6, MT1G, MED7, DLGAP5, BDH2, METTL5, ALG5, SELENOW, EAPP, LRRC17, CDKN3, GGH, SNRPB2, IDI1, KRT23, TFPI, ITGB3BP, SLN, PHF11, DSCC1, RESF1, C1S

Link: https://ncbi.nlm.nih.gov/gene/54518
